Organism: Homo sapiens
Source: Harmonizome dataset LINCS L1000 CMAP Signatures of Differentially Expressed Genes for Small Molecules
Set type: small molecule perturbation
Association: gene-small molecule associations by differential expression of gene following small molecule perturbation
Measurement: gene expression by L1000 assay

Increased expression (10):
- WNT5A (Wnt family member 5A)
- 1060P11.3
- MTUS1 (microtubule associated scaffold protein 1)
- PPP3CA (protein phosphatase 3 catalytic subunit alpha)
- SERPINF1 (serpin family F member 1)
- LOX (lysyl oxidase)
- BNIP3L (BCL2 interacting protein 3 like)
- BCL6 (BCL6 transcription repressor)
- PLAT (plasminogen activator, tissue type)
- IL1R1 (interleukin 1 receptor type 1)

Decreased expression (10):
TPM2, SLC25A14, HBEGF, CCL18, LITAF, TRAPPC3, LY75, AZGP1, HOXA10, SLC47A1

Gene set: BRD-K48488978_YM-201636_BT20_3_h_3.33_um
